# rosiglitazone

Organism: Homo sapiens
Source: DSigDB
Evidence: expression signature from Connectivity Map microarrays

Up in HL60 cells (8):
- ATM (ATM serine/threonine kinase)
- GNL3L (G protein nucleolar 3 like)
- GUSBP3 (GUSB pseudogene 3)
- GUSBP9 (GUSB pseudogene 9)
- LOC100653061
- PLIN2 (perilipin 2)
- ZNF224 (zinc finger protein 224)
- ZNF652 (zinc finger protein 652)

Down in PC3 cells (19):
- ARID5B (AT-rich interaction domain 5B)
- BDNF (brain derived neurotrophic factor)
- CCN2 (cellular communication network factor 2)
- COL5A2 (collagen type V alpha 2 chain)
- CXCL1 (C-X-C motif chemokine ligand 1)
- ETV1 (ETS variant transcription factor 1)
- FZD8 (frizzled class receptor 8)
- GPR37 (G protein-coupled receptor 37)
- GRPR (gastrin releasing peptide receptor)
- ID2 (inhibitor of DNA binding 2)
- PLAU (plasminogen activator, urokinase)
- PLK2 (polo like kinase 2)
- PLPP3 (phospholipid phosphatase 3)
- PPARG (peroxisome proliferator activated receptor gamma)
- SEL1L2 (SEL1L2 adaptor subunit of SYVN1 ubiquitin ligase)
- SPRY1 (sprouty RTK signaling antagonist 1)
- TGFB2 (transforming growth factor beta 2)
- TRIB2 (tribbles pseudokinase 2)
- VEGFC (vascular endothelial growth factor C)

Up in PC3 cells (73):
- ABHD6 (abhydrolase domain containing 6, acylglycerol lipase)
- ADM (adrenomedullin)
- AMIGO2 (adhesion molecule with Ig like domain 2)
- ANGPTL4 (angiopoietin like 4)
- AQP3 (aquaporin 3 (Gill blood group))
- ARHGAP26 (Rho GTPase activating protein 26)
- BHLHE41 (basic helix-loop-helix family member e41)
- CCNA1 (cyclin A1)
- CDH7 (cadherin 7)
- CDKN1A (cyclin dependent kinase inhibitor 1A)
- CHST11 (carbohydrate sulfotransferase 11)
- CITED2 (Cbp/p300 interacting transactivator with ED-rich tail 2)
- CPT1A (carnitine palmitoyltransferase 1A)
- CSF2 (colony stimulating factor 2)
- DNAJB9 (DnaJ heat shock protein family (Hsp40) member B9)
- DTX4 (deltex E3 ubiquitin ligase 4)
- DUSP1 (dual specificity phosphatase 1)
- ELOVL4 (ELOVL fatty acid elongase 4)
- ELOVL6 (ELOVL fatty acid elongase 6)
- FA2H (fatty acid 2-hydroxylase)
- FABP4 (fatty acid binding protein 4)
- G0S2 (G0/G1 switch 2)
- GFOD1 (Gfo/Idh/MocA-like oxidoreductase domain containing 1)
- GJA1 (gap junction protein alpha 1)
- GLS (glutaminase)
- HERPUD1 (homocysteine inducible ER protein with ubiquitin like domain 1)
- HK2 (hexokinase 2)
- HMOX1 (heme oxygenase 1)
- HS3ST3A1 (heparan sulfate-glucosamine 3-sulfotransferase 3A1)
- IL1B (interleukin 1 beta)
- IRS2 (insulin receptor substrate 2)
- JUN (Jun proto-oncogene, AP-1 transcription factor subunit)
- KLF4 (KLF transcription factor 4)
- KLF5 (KLF transcription factor 5)
- LAMA4 (laminin subunit alpha 4)
- LOC100996792 (dual specificity mitogen-activated protein kinase kinase 3 pseudogene)
- LPIN1 (lipin 1)
- LYPD3 (LY6/PLAUR domain containing 3)
- MAN1A1 (mannosidase alpha class 1A member 1)
- MAP2K3 (mitogen-activated protein kinase kinase 3)
- MAP4K3 (mitogen-activated protein kinase kinase kinase kinase 3)
- MYC (MYC proto-oncogene, bHLH transcription factor)
- NFE2L3 (NFE2 like bZIP transcription factor 3)
- NPY2R (neuropeptide Y receptor Y2)
- OAS1 (2'-5'-oligoadenylate synthetase 1)
- OASL (2'-5'-oligoadenylate synthetase like)
- PHLDA3 (pleckstrin homology like domain family A member 3)
- PLIN2 (perilipin 2)
- PPARD (peroxisome proliferator activated receptor delta)
- PPP2R3A (protein phosphatase 2 regulatory subunit B''alpha)
- PRELID3B (PRELI domain containing 3B)
- PRKCD (protein kinase C delta)
- PTGER2 (prostaglandin E receptor 2)
- PTGES (prostaglandin E synthase)
- RBPMS (RNA binding protein, mRNA processing factor)
- RCAN1 (regulator of calcineurin 1)
- RGS4 (regulator of G protein signaling 4)
- RHOB (ras homolog family member B)
- RHOF (ras homolog family member F, filopodia associated)
- SCN9A (sodium voltage-gated channel alpha subunit 9)
- SDC2 (syndecan 2)
- SH2D2A (SH2 domain containing 2A)
- SIK1 (salt inducible kinase 1)
- SIM2 (SIM bHLH transcription factor 2)
- SLC22A5 (solute carrier family 22 member 5)
- SLC30A1 (solute carrier family 30 member 1)
- SNTB1 (syntrophin beta 1)
- SORBS1 (sorbin and SH3 domain containing 1)
- STK10 (serine/threonine kinase 10)
- TMED5 (transmembrane p24 trafficking protein 5)
- TMEM135 (transmembrane protein 135)
- TNFRSF21 (TNF receptor superfamily member 21)
- WT1 (WT1 transcription factor)
